# Women Pcos Controlling Reproductive GSE130580 1

Organism: Homo sapiens
Source: Enrichr library RNAseq Automatic GEO Signatures Human
Set type: genes differentially expressed between conditions of a GEO RNA-seq study

Up-regulated or higher (250):
ABCC4, AC002543.2, AC006539.3, AC007041.2, ACKR2, AF011889.5, AF111168.1, AFAP1L2, AK3P3, AL049758.2, AMZ2P1, ANAPC4, ANKUB1, ARB2BP, ARMCX7P, ASB2, ASPHD1, ATE1, B3GNT6, BANK1, BCAS2P2, BEND6, BFSP2, BMS1P8, BP-21264C1.1,
C1orf216, C6orf52, CABP4, CATSPERE, CAVIN2, CBR3, CCNB2P1, CCT8P1, CD46, CELP, CELSR1, CENPUP2, CERCAM, CFAP54, CFAP73, CHRND, CIMIP5, CLEC17A, CLTRN, CMC2, CNTD1, COL19A1, COL4A3, COQ6, COX11,
COX6C, COX7A1, CPT1C, CRHR2, CRIP3, CRIPAK, CTC-512J12.7, CTD-2116N17.1, CTD-2124B8.2, CTD-2192J16.20, CTD-2311M21.2, CTD-2369P2.12, CTD-2583A14.11, CTHRC1P1, DAB2, DCAF13, DDI2, DENND2A, DND1P1, DNM1P34, DPY19L2P3, DSTN, EIF2B4, EIF3EP1, ELMOD1,
ERAL1, ERCC6L, ESRRG, ETNK1, EVI5, FAM133DP, FAM184B, FAM91A1, FCRLA, FCRLB, FGD4, FKBP9P1, GABBR1, GABRB3, GALR1, GAPDHP39, GAPDHP61, GCNT1, GEN1, GGH, GNL2, GRAMD4P3, GS1-165B14.2, HCN1, HJURP,
HMGA1P2, HNF1A, HOMER2, HPN, HSD17B3, IL40, IPO11, IQCH, IZUMO2, KCNK7, KRT72, KRT73, KRT74, LRRC37A17P, LRRC37A2, LYG2, MAIP1, MATCAP2, MED28P3, METTL15P1, MGP, MIA2, MICAL2, MICAL3, MIGA1,
MISO1, MRAP, NCAPG, NFXL1, NLRP12, NME7, NODAL, NPIPB9, NUTM2D, OCLN, ODAD4, OPN1SW, OR10AD1, OR1X1P, OR7E162P, OR8S1, PARVA, PCDHGB2, PDCD6, PDIA3P1, PDRG1, PHB1P9, PKIA, PMM2, PNLIPRP1,
PNMA8A, PRIMPOL, PRKAR1AP1, PROM2, PRSS2, PTH2R, PXDNL, RAB6B, RAD17P2, RASSF8, RBL2, RGPD5, RGPD8, RHD, RHEX, RMI1, RNF170, RP11-10L12.1, RP11-124L9.6, RP11-128B16.5, RP11-162A12.3, RP11-18B3.2, RP11-284B18.3, RP11-291L22.9, RP11-294O2.1,
RP11-298A10.1, RP11-313J2.1, RP11-325E14.5, RP11-427P5.3, RP11-44M6.3, RP11-480G7.2, RP11-564A8.8, RP11-665C16.1, RP11-690G19.4, RP11-814E24.3, RP3-509I19.6, RP4-583P15.15, RP4-673D20.3, RP9P, RPE, RUMY2, SCD, SCOC, SEC14L5, SEMA7A, SENP1, SERPINE3, SGK2, SKP1P1, SLC25A52,
SLC2A13, SLC35F5, SLC5A11, SLC60A2, SNTG1, SOCS4, SOCS5P4, SPPL2A, STARD8, STOX1, SUGT1P2, SULT1C5P, SYT2, TAL1, TARBP1, TAS2R50, TCAF1P1, TCEA1, TENM4, THEMIS2, TJP1, TMEM126A, TMX1, TNS4, TRAJ19,
TRIP4, TRIT1, U82670.9, UBE2B, UPK3BL1, UQCRFS1, VIL1, VNN1, VWA3A, WEE2, XKR9, XYLB, ZDHHC15, ZDHHC4, ZFHX2, ZKSCAN3, ZNF133, ZNF329, ZNF33BP1, ZNF483, ZNF593, ZNF660, ZNF738, ZNF850, ZPBP2

Down-regulated or lower (250):
ABHD14A, AC005042.2, AC006011.4, AC026348.1, AC107982.4, AC145212.1, ACD, AL034550.1, AL109923.1, ALDOC, ALG12, AMBRA1, ANKRD30B, AP000295.9, ARHGEF40, ARID5A, ATP5MG, BCL2L2, BEX2, BRD1, C15orf62, CALM3, CCDC159, CD52, CDC37,
CDC42BPB, CDH3, CENPB, CEP164, CFAP20, CFDP1, CHKB-CPT1B, CHST10, CITED4, CKAP2, CLP1, CNKSR2, COL24A1, COX20, CSNK2A1, CTC-487M23.8, CTD-3092A11.3, CXCR3, DACT3, DAP, DDB1, DDX54, DEDD2, DISC1, DNAJB2,
DRAP1, EARS2, ECE1, EDF1, EEF1A1P5, EEF1B2P3, EEF1D, EIF3G, EML2, ENTR1, EPHB6, ERG28, ERP29, F8A3, FAM229A, FAM32A, FLACC1, FLOT1, FLT3LG, FOXK2, GLE1, GNRHR2P1, GPR108, GPS2, GPX4,
GSTT1, GUSBP1, H2AC20, H2AC8, H2BC18, H2BC5, H3C3, H4C5, HCFC1R1, HNRNPA3P6, HNRNPCP1, IDH3G, IFFO1, IFITM2, IGHV1-3, IMMP1LP1, INMT, ISY1-RAB43, ISYNA1, JAML, KAT14, KCTD12, KIAA0586, KLHL18, KRT18,
LGR4, LGR6, LILRB3, LMNB1, LOC102724594, LPIN2, LRIG1, LTB, MCM5, MEF2B, METTL16, MRPL23, MRPS18C, MTND1P23, MX2, NBPF11, NCBP2AS2, NDUFS7, NFYC, NLRC4, NME4, NME6, NOC2L, NRBP1, NRSN1,
NUMA1, NUP50, NUTM2A, OR2A20P, OR7E126P, OST4, PABPC1P1, PALM2AKAP2, PCED1A, PCED1B, PELI2, PEX39, PFDN5, PGAP3, PHB1P15, PIAS3, POFUT1, POLR2I, POLRMTP1, PPEF2, PPIHP1, PPP1R14B, PPP1R18, PRDX2, PSMC3,
PSPN, PTMA, RAB15, RABL6, RALGDS, RBM38, RHNO1, RNF167, RP11-1021N1.1, RP11-1212A22.4, RP11-12J10.3, RP11-22B23.1, RP11-330H6.5, RP11-343C2.11, RP11-345I18.4, RP11-392E22.9, RP11-438J1.1, RP11-479F13.1, RP11-577H5.5, RP11-602M11.4, RP11-98J23.1, RPF1, RPL12P16, RPL23AP42, RPL26,
RPL27A, RPL32, RPL35, RPL37, RPL38, RPL3L, RPS11, RPS17, RPS25, RPS26P3, RPS6P16, RPS9, RTL8A, S1PR1, S1PR3, SACK1H, SART3, SCYL3, SDF4, SELENOM, SELPLG, SERPINH1, SHARPIN, SLC25A44, SLC25A6,
SLC39A13, SLC40A1, SLITRK2, SLX4IP, SNRPD3, SPCS2P4, SRRT, SSR4, SSR4P1, STK16, STK25, STRN4, STXBP2, SUGP1, SUPT5H, SUV39H1, TAGAP, TBC1D22A, TCEA1P2, TCEA2, TESK1, TMEM102, TNFRSF17, TPM4, TRAJ4,
TRAJ6, TRBV12-3, TRBV18, TRBV4-3, TRBV7-2, TRIR, TYW2, U2AF1L4, UBAP2, UBE2J1, UBE2M, UBE2R2, UBTF, UBXN1, UQCR10, VPS52, WASHC1, XRCC4, YBX1, YIPF3, ZBTB4, ZFP64, ZFYVE19, ZNF580, ZNF853

Study: GSE130580
